TRIM46
Homo sapiens, Harmonizome dataset LINCS L1000 CMAP CRISPR Knockout Consensus Signatures

tripartite motif containing 46.  (NCBI Entrez Gene Database, 80128)

Link: https://ncbi.nlm.nih.gov/gene/80128
Set type: gene perturbation
Association: gene-gene associations by differential expression of gene A following perturbation of gene B
Measurement: gene expression by L1000 assay

Increased expression (250):
CA2, KRT17, DNAJA3, TNFSF10, AQP3, TIMM22, CXCL9, SLPI, NVL, TFRC, MET, CITED2, IPO13, KRT14, IFI44L, DNAJA1, SLC38A1, SLC1A3, ITGA6, CXCL10, GJA1, AMDHD2, RGCC, HSPA1A, S100A2,
FOLR1, SCGB1D2, TM4SF1, S100A9, P3H2, PODXL, ABCG2, TGFBR2, GBP1, CD40, CST7, IFIT3, KRT16, CXCL11, BBOX1, AIM2, EZR, CARMIL1, TPM4, PLK2, WSB1, MALL, LITAF, ZNF395, KLK7,
PEG10, SCGB2A1, TGFA, FTH1, GRAMD2B, TUBA4A, SLC2A1, PUF60, PLAAT4, MYOF, TPD52, CTSV, NXN, SIK1, EPAS1, ABLIM1, HSPA4L, PDZK1IP1, CA12, LYPD3, RSL1D1, CASP10, CRK, XIC, SOCS1,
CTNND1, SCRIB, IDO1, MRPS16, CPM, ELL2, HACD3, SOWAHC, DOCK9, CEACAM1, IPO7, H2BC5, KLK5, DENND1B, BASP1, SLAMF7, HSPA8, CORO2A, AKR1B1, OSBPL10, SEC14L1, STK17A, ALOX5AP, TRIM16, CALML5,
CGA, OSBPL3, STOM, PI3, SULT1C2, ALOX15B, IER5, RHOF, MGRN1, INHBB, GPRC5B, TRIP6, KRT5, SIRT3, KLF5, GPRC5A, CHN1, NDRG1, RUNX3, IL18, ADM, IDE, CRYAB, LRRC1, PPP1R16B,
BFAR, HSPA4, CXCR4, SHC1, PRG2, S100P, KANK1, TGFB1, SERPINI1, ITPR1, TOR4A, SERPINB1, PFKFB3, LTF, WWC1, IRF1, SERPINB5, TARP, CSGALNACT1, SOD2, HSPA9, SPRY1, C21orf91, LRP4, PRTN3,
ANXA3, MCM2, CXADR, CTSW, RSAD2, JMJD6, OXSR1, GADD45A, SLC2A5, POLG2, OLFML2A, USP7, KLF6, BCAR3, TACSTD2, KRT81, BHLHE41, EVI2A, ELANE, CDA, P2RX5, RPS6KA5, SCGB2A2, USP15, LGALS2,
ACTN4, MS4A3, ZMYND8, TRIB2, FAM107A, SNAP25, CANX, SLC6A3, EAF2, RNF19A, HK2, MAN2A1, RTN2, S100A8, ATP6V1C1, HSPH1, KRT15, TP63, LAPTM4B, ZNF91, RIN2, IFI44, MARCKS, SLC7A11, IL15RA,
COG7, COL4A2, ABCG1, CALCRL, EPPK1, LOX, ABCC1, AMIGO2, OGFRL1, KLK10, CALML3, BTG3, PGGHG, SLC22A4, HSPA5, DENND5A, IFIT1, LHFPL2, CRABP2, DDX21, SLC16A1, DCBLD2, UCP2, PSMD5, LIMCH1,
LYRM2, SAMD9, PCDHGA3, GAREM1, ANGPT2, MGLL, ARAP2, MXI1, TRAM1, CLEC2B, KPNA4, RGS20, HSPE1, COXFA4L2, RETN, SCARB2, IFRD1, PADI2, CX3CL1, SET, PIEZO2, ASXL2, C3, BST2, ISG20

Decreased expression (250):
GAPDH, GNAS, SRPX, VCAN, DCN, TUBA1A, FHL1, ASPN, PCP4, OLFM4, PLA2G2A, THBS2, H1-0, TMEM176B, SERPINF1, GATA6, AMACR, ADGRG6, GULP1, LUM, F12, PTGIS, PDGFRA, ADH1B, ALDH1A2,
TMX4, MMP1, REG3A, CDH2, TFPI, MGP, ANXA6, TSPYL4, CDO1, TMEM176A, PRKACB, PHYH, ADH1C, STEAP1, CST3, ESD, CD302, DACH1, DPYD, ARHGEF40, CES1, CHRDL1, ISL1, SPARC, TFPI2,
RARRES1, CXCL6, SLC19A2, NCAM1, MYO5C, DCXR, HBB, IGF1, CYP3A4, IGFBP6, KRT19, PDZRN3, RPS4Y1, PLN, PLTP, TMEM47, CHEK2, KDM5D, FEZ1, NDN, IGFBP5, EIF1AY, NUDT11, LEFTY1, C6,
TMSB15A, ALCAM, DPT, THYN1, CXCL12, THBS1, COL14A1, UGT2B15, MCOLN1, TAF15, REG1A, NRN1, TSPYL5, ABCA8, COL6A2, KCND3, LECT2, GCA, SLC5A6, PDIA3, NFAT5, AQP9, PROM1, FBLN5, SOX11,
IL1R1, POLR2D, CYFIP1, HGF, F5, ECHDC2, PID1, MFAP5, AKAP7, PELI2, MYH11, REG1B, SPON2, GREM1, AGR2, SPINK1, NPY1R, GLB1L2, RAD23B, FLRT3, GUCY1A1, XYLT1, GEM, UGT2B28, CNN1,
MAGED1, ZNF22, SLCO1B3, AKT3, SFXN3, GLOD4, GSTT1, ALOX5, ATP5MC2, RELN, C7, CYP1A2, BCHE, COL6A1, UGT2B4, PTPRD, PCCA, BAD, CLEC11A, DCPS, LACTB2, HS3ST1, HMGB3, ANXA5, MAOA,
PCOLCE, CEP170, HGSNAT, CTSK, HADHA, MEOX2, SEPTIN6, RAMP1, AOC3, C1R, ARID4A, APLP2, CD99, DLST, CPQ, MFAP4, ABCB1, EIF4E2, ALDH1A1, AOX1, KRCC1, WDTC1, HMGN4, SORBS1, ACAT1,
ELK3, CCL21, DPYSL2, FMO2, COL3A1, MAGEA12, SYNE2, APCS, CD14, TTC19, MS4A4A, DPYSL3, B4GALT6, GNG11, RNF130, CYP2C9, PCSK1, MOK, SORD, IL13RA2, PENK, PNKP, SEMA4C, TRPM4, GRK5,
SPOCK1, RARRES2, DEFA6, TFF1, LIPG, MOXD1, ZSCAN18, P4HTM, C9, PCTP, C1RL, CYP3A5, ISOC2, FGB, GOLGA8H, GALNT11, DCHS1, SERPINA3, CCL15, NSL1, ICA1, MYRIP, PIK3R1, ECM1, G0S2,
MXRA5, HS3ST2, MYG1, RUBCNL, ACKR3, CBR3, EPRS1, PSD3, LTBP2, LGR5, ADH6, AFM, HNRNPH2, ERG28, IL33, ALDH1A3, COMMD8, SPAST, FGL1, PPIB, SULT2A1, LRRC49, GSTA4, CYP39A1, KLF10
